CRCGN014_HEPG2_24H:G16
Homo sapiens, Harmonizome dataset Carcinogenome Chemical Perturbation Carcinogenicity Signatures

triamcinolone 20.09 um perturbation at 24 h in HEPG2 (Carcinogenome)

Set type: small molecule perturbation
Association: gene-small molecule perturbation associations by differential expression of gene following small molecule perturbation
Measurement: gene expression by L1000 assay

Increased expression (20):
- CHMP6 (charged multivesicular body protein 6)
- KIFBP (kinesin family binding protein)
- CIAO3 (cytosolic iron-sulfur assembly component 3)
- LCN2 (lipocalin 2)
- HERC6 (HECT and RLD domain containing E3 ubiquitin protein ligase family member 6)
- NFKBIA (NFKB inhibitor alpha)
- NUDT9 (nudix hydrolase 9)
- P4HTM (prolyl 4-hydroxylase, transmembrane)
- KCNK1 (potassium two pore domain channel subfamily K member 1)
- RRS1 (regulator of ribosome synthesis 1)
- STIMATE (STIM activating enhancer)
- RPP38 (ribonuclease P/MRP subunit p38)
- ABCC5 (ATP binding cassette subfamily C member 5)
- HOXA10 (homeobox A10)
- SCRN1 (secernin 1)
- DIPK1A (divergent protein kinase domain 1A)
- DDIT4 (DNA damage inducible transcript 4)
- CEBPD (CCAAT enhancer binding protein delta)
- BIRC2 (baculoviral IAP repeat containing 2)
- EXOSC4 (exosome component 4)

Decreased expression (20):
- ZNF586 (zinc finger protein 586)
- SLC7A5 (solute carrier family 7 member 5)
- DNAJA3 (DnaJ heat shock protein family (Hsp40) member A3)
- KDM3A (lysine demethylase 3A)
- PPP2R5E (protein phosphatase 2 regulatory subunit B'epsilon)
- UGDH (UDP-glucose 6-dehydrogenase)
- C2CD5 (C2 calcium dependent domain containing 5)
- FASTKD5 (FASTK mitochondrial RNA regulator 5)
- FIS1 (fission, mitochondrial 1)
- ST6GALNAC2 (ST6 N-acetylgalactosaminide alpha-2,6-sialyltransferase 2)
- LDHD (lactate dehydrogenase D)
- SLC25A13 (solute carrier family 25 member 13)
- TNFRSF21 (TNF receptor superfamily member 21)
- FOS (Fos proto-oncogene, AP-1 transcription factor subunit)
- EIF5 (eukaryotic translation initiation factor 5)
- ITGB1BP1 (integrin subunit beta 1 binding protein 1)
- ABCF1 (ATP binding cassette subfamily F member 1)
- TLR4 (toll like receptor 4)
- GNAS (GNAS complex locus)
- PEG10 (paternally expressed 10)
